6-Nitronorepinephrine
Homo sapiens, Enrichr library LINCS L1000 Chem Pert Consensus Sigs

Set type: genes differentially expressed after treatment with a drug or compound
Resource: https://maayanlab.cloud/sigcom-lincs/#/Download

Up-regulated or higher (246):
ABCB1 ABCG1 ADD2 ADD3 ADH1B ADORA2B AHNAK2 AKAP7 ALOX5 ANO3 AOC3 APOLD1 AQP1 AQP3 AREG ARHGDIB ASPH ATP1B3 ATP6V1D AUTS2 AXL B4GALT5 BCAT1 BID BLVRB
BZW1 C3 C5AR1 C6 CA12 CA2 CALML4 CAPNS1 CARD10 CASK CAST CCND1 CD74 CDA CDH17 CEACAM5 CEACAM6 CEACAM7 CFD CFTR CHST15 CKB COCH COG2 CPA3
CRELD2 CRISP3 CRK CRNN CRYBG1 CX3CL1 CXCL12 CXCL5 CYBA CYP3A5 CYTL1 DACH1 DBN1 DCPH1 DHCR24 DIAPH2 DLD DLX2 ECM1 EFNA1 EFNB3 ELK3 ELL2 EML1 EPAS1
EPHA3 ERAP1 ERG ESR1 EXOC5 EYA1 F13A1 FABP1 FABP6 FAH FECH FEZ1 FGFBP1 FHL1 FMO3 FOXD1 FOXF1 FOXG1 FSD1 FTO FXYD5 GALC GALNT14 GEM GGH
GHR GNAS GNG11 GPA33 GPC4 GPR88 GPRC5A GRB14 GREM1 HBB HEATR1 HEY1 HIP1 HMG20B HMGCS2 HMMR IL33 IL6ST IPO13 IQGAP2 ISOC1 ISYNA1 ITGA6 IVNS1ABP JAM3
JCHAIN KAT6B KCNN3 KDM6A KIF13B KIF20A KMO KRCC1 LAMB1 LAMC1 LCN2 LEFTY1 LGALS4 LMO2 MAN1A1 MAP4K4 MARK4 MBOAT2 ME2 MECOM MET MKI67 MKNK2 MMD MN1
MSLN MUC4 MYB NID1 NNT NOX1 NPRL2 NPTX2 NUDT11 NUP93 OLFM4 OPN3 OSMR PDE10A PDE2A PDZD2 PDZK1IP1 PENK PI3 PIEZO2 PIK3C2B PLIN3 PNMA2 PODXL POLR2I
PPP1R1A PPP1R3C PRG2 PRKCA PRPF8 PSMD4 PTCH1 PTGDS PUDP PUF60 RARRES1 RBM42 RBPMS RDX REEP1 RNF130 RPS6KA1 RRS1 RUVBL1 SALL1 SCARB2 SCGB1A1 SETBP1 SF3A1 SHB
SIRT3 SLC12A2 SLC1A1 SLC26A3 SLC39A8 SLC6A15 SLPI SMC1A SORBS1 SORL1 SOX11 SPINK5 SRGN ST6GAL1 STEAP3 SV2C TAC1 TAL1 TARBP1 TCN1 TFPI2 TGFB1I1 TGFBI TGFBR2 TGM2
THSD7A TKTL1 TMOD3 TMPRSS2 TPPP3 TSPAN6 TUBB6 UBA1 UCHL1 USP9X VSIG4 WDTC1 WFDC2 WNT5A XK XPO7 YPEL1 ZBTB18 ZFHX4 ZNF423 ZW10

Down-regulated or lower (245):
TPD52 ESRP1 NUP85 IFI44L TNFSF4 SPATS2L KDM5D TAF1D PILRB FTH1 HOXB2 IFI44 TSPYL5 MT1G SAT1 AKR7A3 MT1E FADS2 ASNS SLCO4A1 MICAL2 ANXA2 CCNL1 CDC25B IL17RB
SLC7A1 FMOD RPS4Y1 DCLRE1C ETV1 IMPA2 PPA1 CXCL13 MT1F RHOBTB3 CHGB SIDT2 DNAJC12 GBP1 GZMA CHIC2 CCNB1IP1 SERPINF1 NOTCH1 CALCA DLK1 BST2 ACTA2 P2RY14 JUP
LY96 EOGT CHI3L2 TFF3 ADAT1 PGGHG DHRS2 TACSTD2 CST3 HSPD1 DDX3Y TAGLN ZSCAN18 DDR2 GOLGA8A IER2 ZNF532 TSHR IFI6 RPL10 CXCR6 NPIPB3 TMEM14A HK2 GRAMD2B
PHYH ISLR CAMKK2 ZCCHC8 SCPEP1 TSPAN5 TP53I11 CYP26B1 NAV2 AIM2 KRT23 CREB3L2 KLHL24 LCK ANK2 TFAP2C COL5A2 INPP5F NFKBIB WSB1 KRT19 NUPR1 IDO1 MGP SPRY4
COL16A1 GTPBP8 FOSB ZCCHC2 FABP7 TNFRSF25 MT1H CD2 SLC17A7 HLA-DMA GALNT6 ASS1 PTGER4 DSP CNOT2 ISG20 MTHFD2 ZNF652 ELF5 SNX10 MTA1 HSPA1A SCRG1 BAG2 VPS28
AHNAK SLC4A4 HNMT RSRC1 GSTT1 CRABP1 TBX3 AZGP1 NTRK2 ADAM28 CRYAB ASCL1 HLA-DQA1 DDIT3 CD96 PRKCI INHBB NAV3 SULF1 HOXC10 AEBP1 KRT16 CXCL11 ZNF83 APOL1
PEBP1 MELK FXYD6 SPOP SMCO4 POLI LGALS3BP UGP2 MX2 CXCL8 CHN1 THBS2 NFATC3 ELF1 KLF6 POSTN NR2F1 COTL1 TRAT1 MLPH IKZF1 MSL2 ISG15 PFKP BEX3
CCL8 PDLIM5 MAPK6 TIMP2 CCL4 POLR2H DFFB ESRP2 AMIGO2 HOXB6 SFRP4 FXR1 SERPINB9 KRT14 PEG3 NQO1 SERPINH1 PLOD2 GPNMB HOPX EPCAM ENPP1 CSAD EN1 HSPA6
REV3L GABRA1 KRT81 PTPRN2 USP9Y COL11A1 CLDN7 GCH1 TG RAB25 NUDT4 FGL2 EIF1AY CCL19 CCR2 TF PBXIP1 PAX8 TPO FST IGFBP5 HERC5 CTSK SPINT2 MAGEA11
NAXD ABLIM1 DDX60 KCNJ16 XBP1 ADAMDEC1 SHMT2 KRT7 CXCL9 FBXO21 CXCL10 GALNT3 ARHGAP29 HPRT1 GBP2 P2RY13 KRT8 AP1M2 BCL2L2 RBP1
